Gene list: EVPL
Species: Homo sapiens
Database: Harmonizome dataset CM4AI KOLF21J CRISPRi Gene Perturbation Atlas
Description: envoplakin.  (NCBI Entrez Gene Database, 2125)
Set type: gene perturbation
Association: gene-gene perturbation associations by differential expression of gene A following perturbation of gene B
Measurement: gene expression by RNA-seq

Increased expression (344):
CRYAB LRRC55 SLC16A6 MEI1 NT5DC3 TNFAIP3 ASMT GCKR CA4 ARSI C1orf146 TDRD7 C2orf80 TMEM79 GLRA3 CDKN2B ECEL1 ENPP4 ABCC6 SELPLG BTN3A3 RENBP EQTN ADGRE5 SIK1
SERPINA11 PPARG PLIN4 C1orf116 HES4 ACVR1C ZNF324B TTLL9 ACVRL1 ZNF804B ARID5A LHX1 CAMK1G PRSS22 DHRS2 RHOV ADAMTS18 IRX5 PSTPIP2 NLRP2 KIF12 SGMS2 AHSG CHRNA10 SLC22A9
PRSS35 SOWAHB SHD NPIPA2 GNRH2 C1GALT1C1L MISP PSTK ADH4 CSNK2A3 ASNS MPP4 MYL7 TNFSF4 TCN1 ELF4 MAP3K4-AS1 CAPN6 RHCE ANO9 TMPRSS9 PROX2 ACSL6 TMEM190 ZNF445
NGEF ATP6V1G2 ZBTB22 FAM107A CNGA4 TMEM114 FKBPL RAG1 ZNG1C CIMAP3 LOC124902436 SHLD3 H4C6 CFAP73 CHCT1 CPLANE2 ATOSB GPRASP3 NSG2 LOC112694756 FYB1 OTOA NPIPB7 PNPLA5 PACSIN1
PCDHB14 ACTL8 DNAI2 ISM2 NKX3-1 HHEX ERAS PLCXD3 PNMA6F KRTDAP ANGPT1 TCP11L2 AKAP6 LHCGR TRIM69 SERTAD4 SAMD14 TCF24 PRRT1 ZAN BMI1 AWAT2 DGUOK ADGRG1 FAM162B
KCNAB1 CCDC92 OR2A12 NPIPB9 AGA CCDC110 KCNK10 SCGB1A1 ECE2 FERMT3 CABP1 KRT7 ACSBG2 SCNN1D ANKRD61 ACOX2 ABCG2 CRYBA4 DYDC1 INCA1 DAPL1 CSPG4 VMAC ZNF471 CNBD2
FLRT3 LYPD5 CHRFAM7A CPZ PLCD4 SLC6A20 CD200R1 DDX60 CSTA ABCB4 LIME1 NPFFR1 SCN11A FRAT1 DHH HSD17B1 KCTD21 PCDHGA7 PCDHGA8 APBB1IP HCK SLC6A17 GRIN3A HLA-DOB KCNS1
AQP3 NAALADL1 HLA-DQA1 IGF1 PROK2 P2RX3 SCARF1 NOX3 EMX1 CCDC184 ANGPTL7 CXorf58 TBKBP1 KCNH3 KCNH4 PDGFB KLHDC1 RIN1 ITPKA TESK1 ADRA1A PLA2G7 NELL1 IFITM10 CFH
MST1R PYGM GJC2 ANXA9 COL12A1 PADI3 NICN1 F13A1 TSPAN16 EVI2A KLHL11 PRAM1 ENDOD1 KANK3 CSAD PRSS51 ADIRF IL12A ZNF653 CERCAM MYLK4 USP49 XRCC3 DCAKD GIN1
HSD17B11 TNFSF12 LRRC8B CTR9 TMEM131L GOLPH3 DCAF8 SACK1E FTCD PLD2 BDH2 EIF2B1 SMC3 B4GAT1 SERP1 ZBTB7B PPP1R26 PPFIA2 PLK3 NODAL SPICP3 SDHAF1 THEM4 DYNLT5 NRTN
STX2 NDUFS8 TXNDC5 GLRX EVC CCDC112 LITAF DGKK NUP62 RPL6 SDF4 CNOT10 ZNF704 AGL RYR2 MRPL55 RPL24 KIAA0930 WDR35 UTP18 SANBR MIGA2 GRHL2 LONP2 NTPCR
ACTN2 MAP2K6 PRNP LIPI ADI1 FAM131A PKHD1 MAT1A ENKD1 ANTXR2 GPRC5C FANK1 MTHFSD SLC51A CLDN19 CXCL5 NEDD8 PFDN5 LAMB1 COPB1 EPHX3 TTC21B RAVER2 SMARCAD1 CMBL
OCRL PAGR1 SPTLC1 CSNK2B ZNF586 SVBP HSPA1A TAGLN2 SOS2 FGFR4 C5orf34 TMEM167A FDXR KIAA1586 ESF1 RNF11 RAB5A VPS8 CMIP PIGG CDC50A EDC3 CASP2 CCNB1IP1 CUL1
HES6 TRIB1 TARS3 GLI4 MRPS2 ZNF25 TNFRSF13C MCF2 TTYH2 NEK6 HAUS7 FAM219A ACTMAP PAIP2B BLOC1S2 GBE1 ZNF106 CDH18 BCL7C

Decreased expression (214):
CCKBR, MRPL49, EDC4, TRIM4, VASN, D2HGDH, MAPDA, PITRM1, NEK11, SPTBN2, GGT7, HAAO, ADRA2C, SCAND3, IL20RA, WFIKKN1, KCP, RHD, FABP7, GNG4, OSTM1, LPAR1, IRF1, SLC22A3, IRAG1,
PAXIP1, TEAD3, SIPA1L2, SHB, CRYZ, FAM177A1, FOXN2, NIT1, SMG1, MMADHC, DAPK2, MATK, GPR27, SLC35E4, DNAI4, CDKL2, FSIP2, CREB3L2, ARRB2, SPATA7, ZNF789, ETV3, DHX32, TRIAP1, MTO1,
UAP1L1, HYKK, DEMA1, HELZ2, TRAF1, TSC22D3, ZNF554, PCDHGC3, MPZ, KISS1R, RXRB, ZNF610, PNCK, FAM3B, ACOT6, PRRG3, PRKCD, PPIL6, DUSP18, TTC23L, RCAN1, LRRC51, LRMDA, ATG2A, PIGA,
EML3, IQCE, TMTC4, C1orf115, CXXC4, TRIM35, ALG1L2, WDR81, H4C1, RFESD, H3C4, RAI1, NR2E3, FLRT1, SCARF2, LRRC4, SEC14L4, PDGFRB, ZFAND2A, GNG3, CALCRL, LRRC45, N4BP2L1, TMEM200B, PORCN,
SHANK3, PPT1, BHMT, CD82, TMEM54, ZCCHC24, CIZ1, PMAIP1, USP47, TBCA, MAP2K3, RPS6KA5, TPRG1L, MECOM, ZNF732, IDS, ATN1, EFHC1, PCSK7, PFKM, FANCD2, MICB, RNF40, TPRN, CHPF2,
ATP10D, BIRC5, ACTR1A, AXL, FBH1, GTF2H2C, CDC20, MCM9, PHF7, VWCE, SACM1L, FERMT1, RBM19, P3H4, BRINP1, MTHFR, CGN, STX6, PAPSS1, ARTN, IRGQ, TSPAN7, ADM, OSGEPL1, CCDC122,
RPS15A, TGFBR2, B4GALNT4, BCAP29, MCOLN2, FAM217A, ZNF180, DAP, ARAP1, CDC42SE1, SYNPR, KAT6A, FNTA, CKAP5, TRIT1, EVC2, FAM3A, STAT6, FSD1L, RBM28, USP24, ARHGAP10, SCP2, ORMDL3, TBC1D32,
ARMC2, ING5, SYT17, TM9SF1, METAP1D, SNU13, KLRG2, ATP6V1C1, PRKCB, PHF20, PPM1H, NBR1, GATC, SH2D4A, WNK2, EGFL8, EID2B, LRRC4B, CYP19A1, COLGALT2, SBNO2, ST6GALNAC4, ITGA2B, KLK10, RAB24,
H3C10, FLVCR2, SLC12A7, EFEMP1, TSPAN4, TULP3, TMX2, CASD1, DDX39A, DSEL, KAT7, FBXL20, POLR2I, TMEM14C
